CPC004 HA1E 6H-BRD-K36055864 (cycloheximide)-10.0
Homo sapiens, Enrichr library LINCS L1000 Chem Pert

Set type: genes differentially expressed after treatment with a drug or compound
Resource: https://clue.io/

Up-regulated or higher (132):
CLDN7, HDAC6, FGF5, ARHGAP28, CA4, GNL3L, GALNS, CD3G, EED, BID, TSKU, APOC4, PSMD4, ENPP1, CRHR2, CCND2, PSME2, ESR1, TRAM2, HNRNPAB, EI24, GREM2, ALDH7A1, CERS4, RAD50,
HNRNPH2, PRCP, CDKN1C, BAP1, B4GALNT1, DDX28, DKK3, GYPA, TIMP2, ANGPTL2, DLEC1, CD8B, UBQLN2, HAX1, RALA, ATP1A1, KLHDC8A, UBE2C, NR1H2, BAHCC1, AGTR1, HNF4G, ALOX12, CCL18, NOX4,
APOE, ATP2B3, GABRG2, BRCA2, CALU, OXSR1, RAB3GAP2, OGG1, GINS2, XBP1, FGF6, TMEM63A, RGS2, GGA2, ERLIN1, GP9, CDC14B, LOX, UTP14A, AAR2, PMS2P5, COMMD10, ODR4, TAF1A, AMDHD2,
BTN2A2, ARFRP1, ABCF2, BIN1, CD4, P4HA2, NPC1, SMNDC1, ALDOC, CD6, GYS1, EIF4EBP1, HCG4, KLC2, NCOA3, GGCX, JUN, ADGRL4, KIF5C, SYK, C11orf71, DHRS7, AKR1B1, GARRE1, OR2B2,
ANKHD1, PTPRF, SZRD1, ABCA6, VAPB, ABCA5, ATF1, OGFRL1, BAG4, CAMK1D, ASGR2, DIPK2B, FAM174C, ODAD2, H2BC4, FAM234B, AQP1, LOC100505650, POLR1C, CCDC59, KLRC3, KCTD5, IL16, HNRNPA3, AP2S1,
FOLH1, JPT2, FAM149B1, ALDH3A1, ARG2, RASA1, CSTF2T

Down-regulated or lower (121):
- ABCC6 (ATP binding cassette subfamily C member 6)
- ADARB1 (adenosine deaminase RNA specific B1)
- ADCY1 (adenylate cyclase 1)
- ADD3 (adducin 3)
- ADH5 (alcohol dehydrogenase 5 (class III), chi polypeptide)
- AGFG2 (ArfGAP with FG repeats 2)
- ALDH8A1 (aldehyde dehydrogenase 8 family member A1)
- AMOT (angiomotin)
- ANAPC5 (anaphase promoting complex subunit 5)
- ASPN (asporin)
- ATP5MG (ATP synthase membrane subunit g)
- BLNK (B cell linker)
- BMP1 (bone morphogenetic protein 1)
- C3 (complement C3)
- C5 (complement C5)
- C9orf40 (chromosome 9 open reading frame 40)
- CACNA1I (calcium voltage-gated channel subunit alpha1 I)
- CAPRIN1 (cell cycle associated protein 1)
- CASC3 (CASC3 exon junction complex subunit)
- CBLL1 (Cbl proto-oncogene like 1)
- CD6 (CD6 molecule)
- CENPC (centromere protein C)
- CLEC11A (C-type lectin domain containing 11A)
- CLEC4A (C-type lectin domain family 4 member A)
- CORIN (corin, serine peptidase)
- COTL1 (coactosin like F-actin binding protein 1)
- COX5A (cytochrome c oxidase subunit 5A)
- CRTC3 (CREB regulated transcription coactivator 3)
- CRY2 (cryptochrome circadian regulator 2)
- CTCF (CCCTC-binding factor)
- CTNNA1 (catenin alpha 1)
- CTSD (cathepsin D)
- CYP2C9 (cytochrome P450 family 2 subfamily C member 9)
- DBP (D-box binding PAR bZIP transcription factor)
- DBR1 (debranching RNA lariats 1)
- DCAF16 (DDB1 and CUL4 associated factor 16)
- DCLK1 (doublecortin like kinase 1)
- DDX3X (DEAD-box helicase 3 X-linked)
- DEXI (Dexi homolog)
- DICER1 (dicer 1, ribonuclease III)
- DIO3 (iodothyronine deiodinase 3)
- DOCK6 (dedicator of cytokinesis 6)
- DSP (desmoplakin)
- DTNA (dystrobrevin alpha)
- DUSP26 (dual specificity phosphatase 26)
- DYNC1LI2 (dynein cytoplasmic 1 light intermediate chain 2)
- ECHDC2 (enoyl-CoA hydratase domain containing 2)
- EIF3A (eukaryotic translation initiation factor 3 subunit A)
- EMC8 (ER membrane protein complex subunit 8)
- EML3 (EMAP like 3)
- EPAS1 (endothelial PAS domain protein 1)
- EPOR (erythropoietin receptor)
- ERAL1 (Era like 12S mitochondrial rRNA chaperone 1)
- ETAA1 (ETAA1 activator of ATR kinase)
- EZR (ezrin)
- FBXL6 (F-box and leucine rich repeat protein 6)
- FOXM1 (forkhead box M1)
- FOXO4 (forkhead box O4)
- FRMPD4 (FERM and PDZ domain containing 4)
- GABRR2 (gamma-aminobutyric acid type A receptor subunit rho2)
- GPER1 (G protein-coupled estrogen receptor 1)
- GPR161 (G protein-coupled receptor 161)
- GSDME (gasdermin E)
- HAVCR1 (hepatitis A virus cellular receptor 1)
- HESX1 (HESX homeobox 1)
- HFE (homeostatic iron regulator)
- HINT1 (histidine triad nucleotide binding protein 1)
- HLF (HLF transcription factor, PAR bZIP family member)
- HNRNPDL (heterogeneous nuclear ribonucleoprotein D like)
- HOXD10 (homeobox D10)
- HOXD11 (homeobox D11)
- HSPH1 (heat shock protein family H (Hsp110) member 1)
- IFT122 (intraflagellar transport 122)
- IGF2R (insulin like growth factor 2 receptor)
- IGHM (immunoglobulin heavy constant mu)
- ING1 (inhibitor of growth family member 1)
- IQGAP2 (IQ motif containing GTPase activating protein 2)
- ITFG1 (integrin alpha FG-GAP repeat containing 1)
- ITGA2 (integrin subunit alpha 2)
- JMJD7 (jumonji domain containing 7)
- KAT7 (lysine acetyltransferase 7)
- KDSR (3-ketodihydrosphingosine reductase)
- KHDRBS3 (KH RNA binding domain containing, signal transduction associated 3)
- KXD1 (KxDL motif containing 1)
- LIG3 (DNA ligase 3)
- LYRM1 (LYR motif containing 1)
- MAPKAPK2 (MAPK activated protein kinase 2)
- MAPKAPK5-AS1 (MAPKAPK5 antisense RNA 1)
- MELK (maternal embryonic leucine zipper kinase)
- MEST (mesoderm specific transcript)
- MMP1 (matrix metallopeptidase 1)
- MNAT1 (MNAT1 component of CDK activating kinase)
- NOLC1 (nucleolar and coiled-body phosphoprotein 1)
- NOSIP (nitric oxide synthase interacting protein)
- NOTCH1 (notch receptor 1)
- NRG1 (neuregulin 1)
- NRP2 (neuropilin 2)
- NUP133 (nucleoporin 133)
- OSER1 (oxidative stress responsive serine rich 1)
- PAK6 (p21 (RAC1) activated kinase 6)
- PCDH1 (protocadherin 1)
- PDGFRA (platelet derived growth factor receptor alpha)
- PKLR (pyruvate kinase L/R)
- PRY (PTPN13 like Y-linked)
- PSMB10 (proteasome 20S subunit beta 10)
- PTK2B (protein tyrosine kinase 2 beta)
- RECK (reversion inducing cysteine rich protein with kazal motifs)
- REEP4 (receptor accessory protein 4)
- RFC2 (replication factor C subunit 2)
- RPL18 (ribosomal protein L18)
- RREB1 (ras responsive element binding protein 1)
- SLC19A4P (solute carrier family 19 member 4, pseudogene)
- SPRED2 (sprouty related EVH1 domain containing 2)
- TM2D3 (TM2 domain containing 3)
- TP53BP1 (tumor protein p53 binding protein 1)
- ZNF586 (zinc finger protein 586)
- ZNF593 (zinc finger protein 593)
- ZNF783 (zinc finger protein 783)
- ZNHIT2 (zinc finger HIT-type containing 2)
- ZSCAN12 (zinc finger and SCAN domain containing 12)
- ZYX (zyxin)
